CD55
Homo sapiens, Harmonizome dataset CM4AI KOLF21J CRISPRi Gene Perturbation Atlas

CD55 molecule, decay accelerating factor for complement (Cromer blood group). This gene encodes a glycoprotein involved in the regulation of the complement cascade. Binding of the encoded protein to complement proteins accelerates their decay, thereby disrupting the cascade and preventing damage to host cells. Antigens present on this protein constitute the Cromer blood group system (CROM). Alternative splicing results in multiple transcript variants. The predominant transcript variant encodes a membrane-bound protein, but alternatively spliced transcripts may produce soluble proteins. [provided by RefSeq, Jul 2014] (NCBI Entrez Gene Database, 1604)

Set type: gene perturbation
Association: gene-gene perturbation associations by differential expression of gene A following perturbation of gene B
Measurement: gene expression by RNA-seq

Increased expression (211):
EQTN, LMO1, LRRC56, LYVE1, SLC16A8, ASB14, NEU4, SSTR5, OTUD6A, CDKN2B, TNFSF15, RASA4B, CDH5, AP5S1, IZUMO3, SCN2B, SLC46A3, NXPH3, DGAT2L6, SLC4A9, FAM221B, C3orf22, PTGER3, ADH6, MYO16,
ITGB1BP2, AIPL1, CHRNA10, STEAP4, GAD2, TIE1, B3GNT3, NT5E, LGR5, PCDH8, C9orf152, GMFG, LRRC10B, RGPD4, TCP11, LRRIQ4, TMEM121, TLDC2, SPOCK2, CPNE8-AS1, PROX2, PCP4L1, SPATA25, IMPG2, MAGIX,
SPATC1, F5, GATA3, GIPR, TBC1D3B, PKD2L1, LOC124906010, H3C13, PEAK3, TMEM225B, WASHC3, GBP6, GPR35, BNC1, TAS1R1, IL1R1, VCX3B, TNFRSF19, CIMIP4, PTPRB, OR2A5, CD300E, FRMD7, PLVAP, GJA9,
IL31RA, CATSPER3, UROC1, TACR2, CACNG2, CCR9, TBX3, ZNF575, CCDC92, HAPLN1, CYP3A4, GRHL3, HSPA1L, SNX31, BOLL, WDR72, IL21R, CHI3L2, PCDH19, PCDH12, CATIP, EPGN, STMND1, SUN3, NUTM2D,
LRRC15, SP100, PSORS1C1, CBX8, CLEC4C, ANKRD63, SCML4, C2orf66, AQP4, GSTT2B, ADGRA1, CAMK2A, GOLGA6A, LCT, RGS11, BRDT, GOLGA6C, KCNK3, FNDC8, PCDHGB2, UTS2B, PDCD1LG2, MZB1, LMX1B, CITED1,
GPR174, DKK2, TEX29, NLRP11, GSTM5, DBH, FOXS1, ABRA, MEIG1, DHRS9, BTBD19, PCDHGA12, LAMB3, PADI1, CGA, AKR7A3, CD8B, ASAH2, APOL5, DLX3, OR14A16, MMP3, ADCY4, BIN2, GREM1,
TGM1, TBP, FST, BRD1, SEMA3B, BEND4, EIF4B, RPL28, SORBS3, NOC2L, RGS20, TFB1M, HP1BP3, ANKH, RPS8, SNX25, GPR176, MOCS3, ARL6IP1, GRIK2, EGFR, TUSC2, KIF9, MTHFD2, UBE2N,
OVCH2, OMG, C1orf202, RGS8, ARHGAP40, NPSR1, ATOH1, LOXL1, UBN1, CDH26, VSTM2B, PON3, MUCL3, F11, BMP8A, RPS6KC1, BUD31, HSPA1B, ZC3HAV1, PCBP2, ZFYVE16, RASL10B, TMEM192, RPS28, GCSH,
PTPN23, PRSS48, EP400, EBLN2, SCAMP2, LIN54, THYN1, C22orf23, PID1, PYROXD1, LPAR4

Decreased expression (116):
KDM4D, LEFTY2, CAPN5, CAMTA2, NAP1L4, ENKUR, ILF2, MPPED1, IGSF5, MYL3, RNF39, WFDC13, CD226, MS4A12, TMEM215, MAPK8IP2, IL16, PRAM1, F2, PTGER4, CA9, INHBC, JOSD2, NOTO, PTX3,
SPAM1, KCNG2, MANSC4, SUSD2, ASMT, CMKLR1, TRPV3, HLF, GPHA2, MYOCOS, MYLK2, KLHDC1, SERPINB4, FAM181B, RASGRP4, PLA2G5, TERB1, MPIG6B, ZNF628, RFESD, RSPO2, ALPK1, ATL1, CD55, XRCC3,
ARMC7, WDR48, PIDD1, CNGA1, CDC37, IFT70B, SMPD2, SLC24A4, CCDC66, RTTN, CDKL5, ANKRD50, SENP6, GMPPA, HSD17B10, VSTM5, STK32A, HPSE, XKR7, SMAD2, ASIP, OSCAR, FBXL4, RHEB, LHFPL4,
ATG12, IQSEC3, STYK1, SFRP4, TMEM81, ZNF774, JUNB, EIPR1, RAD17, SYCE1L, SLC20A1, PDE7A, PRIMPOL, ELFN1, PARP9, HDAC1, PEMT, HSPA12B, FMR1, DYNLRB1, TNIP1, SNPH, ACOX3, LINC02762, CNTN3,
CCDC74B, OXSM, E2F2, GDPD5, POU3F4, GALC, KLRG2, SYT7, CABLES2, MGAT3, LRRC39, H4C2, FCHSD2, PRR5, CCNG2, PIGS
